Adagrasib_SNU-423
Homo sapiens, Harmonizome dataset Tahoe Therapeutics Tahoe 100M Perturbation Atlas

Adagrasib perturbation in SNU-423 cell line (Tahoe Therapeutics)

Set type: drug perturbation
Association: gene-drug perturbation associations by differential expression of gene following drug perturbation
Measurement: gene expression by RNA-seq

Increased expression (100):
- MYH9 (myosin heavy chain 9)
- VEGFA (vascular endothelial growth factor A)
- HSP90AB1 (heat shock protein 90 alpha family class B member 1)
- AKAP12 (A-kinase anchoring protein 12)
- LDHA (lactate dehydrogenase A)
- COL6A3 (collagen type VI alpha 3 chain)
- EEF1A1 (eukaryotic translation elongation factor 1 alpha 1)
- NPM1 (nucleophosmin 1)
- HSP90B1 (heat shock protein 90 beta family member 1)
- RPS12 (ribosomal protein S12)
- IGFN1 (immunoglobulin like and fibronectin type III domain containing 1)
- TMSB4X (thymosin beta 4 X-linked)
- SPTBN1 (spectrin beta, non-erythrocytic 1)
- TPT1 (tumor protein, translationally-controlled 1)
- EEF2 (eukaryotic translation elongation factor 2)
- NAV2 (neuron navigator 2)
- AHNAK (AHNAK nucleoprotein)
- UBC (ubiquitin C)
- RPS3 (ribosomal protein S3)
- PPP1R15A (protein phosphatase 1 regulatory subunit 15A)
- SFTPA2 (surfactant protein A2)
- MSN (moesin)
- TNIP1 (TNFAIP3 interacting protein 1)
- CALR (calreticulin)
- MACF1 (microtubule actin crosslinking factor 1)
- HIVEP2 (HIVEP zinc finger 2)
- RPL37A (ribosomal protein L37a)
- ADM (adrenomedullin)
- APP (amyloid beta precursor protein)
- HSPA8 (heat shock protein family A (Hsp70) member 8)
- SOD2 (superoxide dismutase 2)
- DST (dystonin)
- EIF3A (eukaryotic translation initiation factor 3 subunit A)
- HDAC9 (histone deacetylase 9)
- APLP2 (amyloid beta precursor like protein 2)
- STC2 (stanniocalcin 2)
- SPARC (secreted protein acidic and cysteine rich)
- MYL6 (myosin light chain 6)
- CANX (calnexin)
- RPS17 (ribosomal protein S17)
- OPTN (optineurin)
- CEP250 (centrosomal protein 250)
- RPS27A (ribosomal protein S27a)
- TRIO (trio Rho guanine nucleotide exchange factor)
- HNRNPU (heterogeneous nuclear ribonucleoprotein U)
- OGA (O-GlcNAcase)
- DYNC1H1 (dynein cytoplasmic 1 heavy chain 1)
- CSDE1 (cold shock domain containing E1)
- TPM3 (tropomyosin 3)
- RPL4 (ribosomal protein L4)
- LRRFIP1 (LRR binding FLII interacting protein 1)
- RPS18 (ribosomal protein S18)
- TRIP12 (thyroid hormone receptor interactor 12)
- USP9X (ubiquitin specific peptidase 9 X-linked)
- RPL3 (ribosomal protein L3)
- BNIP3 (BCL2 interacting protein 3)
- RPL13A (ribosomal protein L13a)
- SET (SET nuclear proto-oncogene)
- PDIA6 (protein disulfide isomerase family A member 6)
- HLA-A (major histocompatibility complex, class I, A)
- RPS8 (ribosomal protein S8)
- HUWE1 (HECT, UBA and WWE domain containing E3 ubiquitin protein ligase 1)
- HNRNPA2B1 (heterogeneous nuclear ribonucleoprotein A2/B1)
- SERINC1 (serine incorporator 1)
- DNAJC5 (DnaJ heat shock protein family (Hsp40) member C5)
- LAMP2 (lysosome associated membrane protein 2)
- CUL4B (cullin 4B)
- BNIP3L (BCL2 interacting protein 3 like)
- ASPH (aspartate beta-hydroxylase)
- EPB41L2 (erythrocyte membrane protein band 4.1 like 2)
- FMNL2 (formin like 2)
- EEF1G (eukaryotic translation elongation factor 1 gamma)
- MKI67 (marker of proliferation Ki-67)
- ANXA2 (annexin A2)
- DSCAM (DS cell adhesion molecule)
- SDC4 (syndecan 4)
- NFE2L1 (NFE2 like bZIP transcription factor 1)
- GAPDH (glyceraldehyde-3-phosphate dehydrogenase)
- MYO10 (myosin X)
- PICALM (phosphatidylinositol binding clathrin assembly protein)
- ENO1 (enolase 1)
- COL4A1 (collagen type IV alpha 1 chain)
- VCAN (versican)
- RPL26 (ribosomal protein L26)
- MLPH (melanophilin)
- ACSL3 (acyl-CoA synthetase long chain family member 3)
- VMP1 (vacuole membrane protein 1)
- RPL27 (ribosomal protein L27)
- ATF4 (activating transcription factor 4)
- RPL14 (ribosomal protein L14)
- NCKAP1 (NCK associated protein 1)
- AFDN (afadin, adherens junction formation factor)
- HSPA9 (heat shock protein family A (Hsp70) member 9)
- CRIM1 (cysteine rich transmembrane BMP regulator 1)
- ANKRD36 (ankyrin repeat domain 36)
- DSPP (dentin sialophosphoprotein)
- EIF4G2 (eukaryotic translation initiation factor 4 gamma 2)
- INTS6 (integrator complex subunit 6)
- SRRM2 (serine/arginine repetitive matrix 2)
- DUSP10 (dual specificity phosphatase 10)

Decreased expression (100):
- MARCKS (myristoylated alanine rich protein kinase C substrate)
- FTH1 (ferritin heavy chain 1)
- TMSB10 (thymosin beta 10)
- RPL35A (ribosomal protein L35a)
- FN1 (fibronectin 1)
- EGR1 (early growth response 1)
- VIM (vimentin)
- NDRG1 (N-myc downstream regulated 1)
- IGFBP3 (insulin like growth factor binding protein 3)
- LOC112694756 (uncharaterized LOC112694756)
- NAMPT (nicotinamide phosphoribosyltransferase)
- GNAS (GNAS complex locus)
- ZMYND8 (zinc finger MYND-type containing 8)
- BTG1 (BTG anti-proliferation factor 1)
- FNDC3B (fibronectin type III domain containing 3B)
- MT2A (metallothionein 2A)
- IQCJ-SCHIP1 (IQCJ-SCHIP1 readthrough)
- VCL (vinculin)
- BICC1 (BicC family RNA binding protein 1)
- PNRC1 (proline rich nuclear receptor coactivator 1)
- RAB7A (RAB7A, member RAS oncogene family)
- UGCG (UDP-glucose ceramide glucosyltransferase)
- GLIS3 (GLIS family zinc finger 3)
- NCOA7 (nuclear receptor coactivator 7)
- PLIN2 (perilipin 2)
- KPNB1 (karyopherin subunit beta 1)
- VDAC1 (voltage dependent anion channel 1)
- RBMS3 (RNA binding motif single stranded interacting protein 3)
- DLG1 (discs large MAGUK scaffold protein 1)
- KLF6 (KLF transcription factor 6)
- UBE2E2 (ubiquitin conjugating enzyme E2 E2)
- EXT1 (exostosin glycosyltransferase 1)
- PAPPA (pappalysin 1)
- CXCL8 (C-X-C motif chemokine ligand 8)
- NKTR (natural killer cell triggering receptor)
- RPS19 (ribosomal protein S19)
- ACTG1 (actin gamma 1)
- TANC2 (tetratricopeptide repeat, ankyrin repeat and coiled-coil containing 2)
- SLC38A1 (solute carrier family 38 member 1)
- PHLDB2 (pleckstrin homology like domain family B member 2)
- RPLP1 (ribosomal protein lateral stalk subunit P1)
- HMGA1 (high mobility group AT-hook 1)
- TAPBP (TAP binding protein)
- ADNP (activity dependent neuroprotector homeobox)
- NPEPPS (aminopeptidase puromycin sensitive)
- DIAPH2 (diaphanous related formin 2)
- CASK (calcium/calmodulin dependent serine protein kinase)
- EDIL3 (EGF like and discoidin domains 3)
- RTN4 (reticulon 4)
- DEK (DEK proto-oncogene)
- PHLDA1 (pleckstrin homology like domain family A member 1)
- MORF4L2 (mortality factor 4 like 2)
- POLR2A (RNA polymerase II subunit A)
- TPM4 (tropomyosin 4)
- RPS6 (ribosomal protein S6)
- RBPJ (recombination signal binding protein for immunoglobulin kappa J region)
- RNF213 (ring finger protein 213)
- PTPN12 (protein tyrosine phosphatase non-receptor type 12)
- TUBB (tubulin beta class I)
- AFF4 (ALF transcription elongation factor 4)
- RPL32 (ribosomal protein L32)
- CDCP1 (CUB domain containing protein 1)
- TNNC1 (troponin C1, slow skeletal and cardiac type)
- TXNIP (thioredoxin interacting protein)
- SOX5 (SRY-box transcription factor 5)
- TMEM123 (transmembrane protein 123)
- DCBLD2 (discoidin, CUB and LCCL domain containing 2)
- SUPT3H (SPT3 homolog, SAGA and STAGA complex component)
- LMAN1 (lectin, mannose binding 1)
- ARF4 (ARF GTPase 4)
- NABP1 (nucleic acid binding protein 1)
- GPC6 (glypican 6)
- RRBP1 (ribosome binding protein 1)
- OSMR (oncostatin M receptor)
- ZBTB20 (zinc finger and BTB domain containing 20)
- IL1RAPL1 (interleukin 1 receptor accessory protein like 1)
- RPL39 (ribosomal protein L39)
- NFKBIZ (NFKB inhibitor zeta)
- RPS20 (ribosomal protein S20)
- KHDRBS1 (KH RNA binding domain containing, signal transduction associated 1)
- COL1A1 (collagen type I alpha 1 chain)
- UBE2B (ubiquitin conjugating enzyme E2 B)
- CDC27 (cell division cycle 27)
- ATXN1 (ataxin 1)
- RB1CC1 (RB1 inducible coiled-coil 1)
- FOSL1 (FOS like 1, AP-1 transcription factor subunit)
- RPL34 (ribosomal protein L34)
- ARF1 (ARF GTPase 1)
- ITGB1 (integrin subunit beta 1)
- FTL (ferritin light chain)
- CADM1 (cell adhesion molecule 1)
- DPYD (dihydropyrimidine dehydrogenase)
- SLC25A5 (solute carrier family 25 member 5)
- IFITM1 (interferon induced transmembrane protein 1)
- ANKIB1 (ankyrin repeat and IBR domain containing 1)
- RPS24 (ribosomal protein S24)
- SBF2 (SET binding factor 2)
- IRF2BP2 (interferon regulatory factor 2 binding protein 2)
- FAM3C (FAM3 metabolism regulating signaling molecule C)
- PTBP3 (polypyrimidine tract binding protein 3)
